Organism: Homo sapiens
Source: CM4AI KOLF21J CRISPRi Gene Perturbation Atlas, Harmonizome

Up-regulated genes (237):
ACADL, ACE2, ADAMTSL5, AGBL4, AGTR1, AIRE, AK1, AK2, AKNAD1, ALOX15, AMH, ANXA9, APOB, APOF, APOL6, ARGFX, ARHGAP20, ARHGEF28, ARL13A, ARL14EPL, ARSI, ASCL1, ASPH, BCORL1, BLCAP,
BMP8B, BPIFC, BSX, C10orf67, C1orf141, C1orf162, C1QTNF9B, C4BPA, C8orf48, CBLN2, CBY1, CCDC107, CD22, CD3E, CD68, CDCA2, CDKN2C, CELF6, CFAP107, CGB3, CHADL, CHAT, CHRM1, CIMAP1A, CLEC3A,
CMTM5, CNTN3, COL17A1, COL6A5, COQ6, COXFA4L2, CPSF4L, CRYBB3, CRYGA, CSF3R, CYP2C19, CYP3A4, DCPS, DCST1, DDX43, DEFB131B, DNAH12, DRC1, DYRK3, ECM1, EPX, ETV2, F2RL3, FAM209A, FAM228A,
FBXO41, FETUB, FGF9, FLI1, FNDC8, FUT6, FZD6, GALNT15, GJA3, GNAT3, GNGT2, GOLGA6L4, GOLGA7B, GPR108, GPR149, GPR6, GPR62, GRXCR1, GZMM, HCRT, HIGD2B, HMX1, HORMAD2, HS6ST3, HTR1B,
IFI44L, IFIT1B, IFITM10, IGF2, IGFL2, IL22RA1, IL23R, INSM1, ITGBL1, KCNA6, KIAA0586, KL, KLHDC3, KNG1, KRT14, KRT17, LANCL3, LBX2, LCK, LDHAL6B, LIF, LIMD1, LRCOL1, LRG1, LRRC43,
LRRC71, LRTM3, LTK, LTN1, LY6H, LYPD5, MAP2K2, MARS2, MB, MFN1, MLC1, MOB2, MOCS1, MS4A15, MS4A4A, MTHFS, MTMR11, MTTP, MYL4, NDUFB4, NHERF4, NPBWR1, NR0B1, OPTC, OR2A25,
OR51L1, OR52K2, OR52N2, OTOS, OTUD6A, OXGR1, PABPC1L, PADI6, PAX3, PCDH8, PCDHB1, PDE6C, PDZD9, PEX12, PHF5A, PIGR, PIH1D1, PLRG1, PPDPF, PPP1R2B, PRDX4, PRM1, PRMT9, PROC, PSKH2,
PSMA8, PYGB, RAN, RBIS, REN, RFX6, RNF7, RPL21, RPS27A, RSAD2, RTN4RL1, RWDD2A, SAMD15, SBSN, SCNN1B, SELL, SF3A2, SIGLEC1, SLC22A8, SLC39A4, SLC4A10, SLC6A17, SMPX, SMYD1, SPAG8,
SPDYE11, SPDYE4, SPEGNB, SPRR2E, SRGN, SSTR1, SSTR5, ST3GAL2, STK31, TAS2R5, TBCA, TCERG1, TDRD9, TEFM, TEX35, TIFA, TIMM9, TLR6, TLR7, TLX1, TMEM132E, TMEM207, TMEM86A, TNKS, TRIM52,
TRPC7, TSPAN32, TTLL10, UPP2, VAV1, YIPF7, ZACN, ZC3H11B, ZFP92, ZNF132, ZNF324B, ZSCAN4

Silenced gene: RUSF1
